BRD-K07303502_Arachidonyl trifluoro-methyl ketone_H1299_6.0_h_80.0_um
Homo sapiens, Harmonizome dataset LINCS L1000 CMAP Signatures of Differentially Expressed Genes for Small Molecules

Set type: small molecule perturbation
Association: gene-small molecule associations by differential expression of gene following small molecule perturbation
Measurement: gene expression by L1000 assay

Increased expression (121):
1060P11.3, A2M, AKR1B10, AKR1C1, ARID4B, ATF3, ATF4, BACE2, BAG3, BTG3, C1orf54, CA2, CCNL1, CD24, CDKN1A, CEP15, CHAC1, CHI3L1, CHIC2, CHORDC1, CLC, COL11A1, COL15A1, COL1A1, COL2A1,
COL9A2, COXFA4L2, CSRP2, DDIT3, DNAJA1, DNAJB1, DNAJB2, DNAJB4, DUSP1, EGR1, FOXF2, FOXO4, FXR1, GADD45A, GEM, GLA, GULP1, H2AC6, HBP1, HLA-DQA1, HMOX1, HSP90AB1, HSPA1A, HSPA2, HSPA4L,
HSPA6, HSPA8, HSPH1, HTRA1, IER5, IFRD1, IGF2BP3, IGKV4-1, IGL, IL6, IPO13, ISG20, JCHAIN, KCNJ2, KDM6A, KLK10, LCN2, LEF1, MAFB, MGAM, MMP3, MRPL18, MSX1, MTUS1, NCF2,
NEAT1, NOTCH3, NQO1, NXF1, OSER1, PACSIN3, PELI1, PLPPR4, PLVAP, PPP2R5E, PTN, PTP4A1, RADX, RGS16, RGS2, RGS5, RND3, RYBP, S100P, SERINC5, SFRP4, SHC1, SLC2A3, SLC7A11, SNX7,
SPINK1, TBPL1, TBX2, TCF7L2, TCP1, TFAP2A, TLK2, TNPO1, TPD52, TRIB3, TRIM2, TWIST1, TXNL4B, TXNRD1, UFD1, VEGFA, WNT5A, WSB1, XBP1, XIST, ZFP36

Decreased expression (70):
- CCDC85B (coiled-coil domain containing 85B)
- SORL1 (sortilin related receptor 1)
- TGFB1I1 (transforming growth factor beta 1 induced transcript 1)
- CAPG (capping actin protein, gelsolin like)
- DKK1 (dickkopf Wnt signaling pathway inhibitor 1)
- GNA11 (G protein subunit alpha 11)
- SUV39H1 (SUV39H1 histone lysine methyltransferase)
- PRKCA (protein kinase C alpha)
- C7 (complement C7)
- TLCD3A (TLC domain containing 3A)
- GNAI2 (G protein subunit alpha i2)
- SLC39A4 (solute carrier family 39 member 4)
- BAD (BCL2 associated agonist of cell death)
- HBB (hemoglobin subunit beta)
- DPYSL3 (dihydropyrimidinase like 3)
- IGFBP7 (insulin like growth factor binding protein 7)
- RRS1 (regulator of ribosome synthesis 1)
- INPP5A (inositol polyphosphate-5-phosphatase A)
- PLAT (plasminogen activator, tissue type)
- CCNF (cyclin F)
- MGAT2 (alpha-1,6-mannosyl-glycoprotein 2-beta-N-acetylglucosaminyltransferase)
- CHRDL1 (chordin like 1)
- SUCLG2 (succinate-CoA ligase GDP-forming subunit beta)
- AURKA (aurora kinase A)
- ZBTB35 (zinc finger and BTB domain containing 35)
- RPS4Y1 (ribosomal protein S4 Y-linked 1)
- CTSH (cathepsin H)
- PLAC8 (placenta associated 8)
- RHOBTB3 (Rho related BTB domain containing 3)
- RARRES1 (retinoic acid receptor responder 1)
- ACSF2 (acyl-CoA synthetase family member 2)
- COG2 (component of oligomeric golgi complex 2)
- MICAL2 (microtubule associated monooxygenase, calponin and LIM domain containing 2)
- IGFBP4 (insulin like growth factor binding protein 4)
- MXRA7 (matrix remodeling associated 7)
- MGLL (monoglyceride lipase)
- SRPX (sushi repeat containing protein X-linked)
- DCXR (dicarbonyl and L-xylulose reductase)
- RRP8 (ribosomal RNA processing 8)
- KDM5D (lysine demethylase 5D)
- CTSC (cathepsin C)
- CENPA (centromere protein A)
- ZNF22 (zinc finger protein 22)
- C2CD2 (C2 calcium dependent domain containing 2)
- EHD1 (EH domain containing 1)
- ALDH6A1 (aldehyde dehydrogenase 6 family member A1)
- EMP3 (epithelial membrane protein 3 (MAM blood group))
- SCGB1A1 (secretoglobin family 1A member 1)
- ATF5 (activating transcription factor 5)
- PLAAT3 (phospholipase A and acyltransferase 3)
- DDX3Y (DEAD-box helicase 3 Y-linked)
- PTX3 (pentraxin 3)
- BST2 (bone marrow stromal cell antigen 2)
- KIF20A (kinesin family member 20A)
- NDUFA3 (NADH:ubiquinone oxidoreductase subunit A3)
- GRWD1 (glutamate rich WD repeat containing 1)
- SRSF6 (serine and arginine rich splicing factor 6)
- CKB (creatine kinase B)
- LSM7 (LSM7 homolog, U6 small nuclear RNA and mRNA degradation associated)
- SMAD3 (SMAD family member 3)
- TOMM70 (translocase of outer mitochondrial membrane 70)
- PLK1 (polo like kinase 1)
- ANXA7 (annexin A7)
- PSCA (prostate stem cell antigen)
- CTSB (cathepsin B)
- PLEKHJ1 (pleckstrin homology domain containing J1)
- AGT (angiotensinogen)
- TNFSF10 (TNF superfamily member 10)
- NPY1R (neuropeptide Y receptor Y1)
- PYGB (glycogen phosphorylase B)
